Gene set: Rif1 KD mouse GSE55129 sample 39
Species: Mus musculus
Database: Enrichr library Gene Perturbations from GEO
Study: GSE55129
Set type: genes differentially expressed after knockdown, knockout, mutation or overexpression of the named gene
Resource: http://www.ncbi.nlm.nih.gov/geo/

Up-regulated or higher (307):
Anp32b, Eif1ad8, Snrpd2, Cops9, Herpud1, Gcsh, Id1, Sap18b, Atp5pd, Paip2, Dtymk, Ndufv3, Cmas, S100a11, Ndufb4c, Ppa1, Mest, Gpi1, Atp5f1e, Sod1, Gapdh, Eif4a1, Bloc1s2, Gabarap, Cox7a2l,
Cox8a, Qdpr, H3f3a, Ptma, Eif4a2, Ciao2b, Ctsl, Ldha, Nhp2, Tex19.1, Usp17la, Hint1, Atp6v1f, Rps18, Aldh9a1, Rps12, Rpl11, Ifitm1, Upp1, Gm12508, Mt1, Slc2a1, Pim2, Calm1, Mrpl24,
Phf10, Naca, Srsf5, Gm10709, Gm9790, Gm3150, Mir692-1, Kdelr2, Eif1ad6, Uqcrc2, Rpl7, Uqcrfs1, Rps26, Rps27a, Rhox13, Sqstm1, Banf1, 2410006H16Rik, Tdg, Rpl10, Nedd8, Uqcr11, Gpx4, Smdt1, Oaz1-ps,
Ube2d3, Swi5, H2bc13, Chchd2, Lgals3, Lefty2, Mtap, Gm10221, Chac1, Txnip, Rpl22l1, Csnk2b, Cdkn1c, Cyb5r1, Zscan4a, Lsm8, Cdc34, Pdap1, Ppp1ca, Sec61g, Lgals1, Lamp1, Gm2897, Nupr1, Calr,
Eno1, Gclc, Gm7334, Skp1, Rps18-ps6, Ufsp2, Ndufa6, Gstp1, Psma7, Ube2s, Srp72, H2ac23, Lyar, Cacybp, Rack1, Ftl2-ps, Nae1, Lyplal1, Gm12481, Pcna, Gabarapl2, Nop10, Mrpl45, Snrpb, Tfrc,
Dctpp1, Slc3a2, H2bc4, Gm6788, Rps9, Rplp0, Ubb-ps, Calcoco2, Eif1b, Id2, Pcbd2, Pycr2, Sf3b6, Psmb6, Cks2, Hspa5, Prdx6, H3c2, Rnaseh2b, Cd24a, Zfas1, Uchl3, Cth, Ghitm, Magoh,
Ndufs6, Mdk, Actb, Prps1, Crip1, Ywhae, H3f5, Dppa5a, Psmd8, Tomm5, Mtm1, Fabp5, Hmga1b, Slc7a3, Fth1, Snu13, Mylpf, Ywhaq, Orc6, Tuba4a, Rps5, Wdr43, Psmb5, Siva1, Dynlt2a3,
Uqcrq, Atp5mc1, Igfbp2, Nefl, Ooep, Set, Fh1, Hpf1, Dynll1, Rpl8, Psph, Snhg1, Psmb7, Ero1a, Hmgn2-ps1, Tomm6, Cyb5a, Ftl1, Gm2710, Mrpl13, Atp5pb, Tmem151b, Npm1, Rps23, Phlda2,
Lsm4, Supt4b, Hmox1, GM3601, Tpi1, Tomm20, Rps15, Sec61b, Slc16a3, Timm8b, Hnrnpa3, Atp5f1b, Snrnp25, Alyref2, Srp14, Nfu1, Mak16, Fbl, Magohb, Pfn2, Cct5, Atp5mj, Hmgn5, Rps10, Bex3,
Spint2, Rpl19, LOC100503055, Mpc1, Lsm3, Dusp6, H4c3, Snrpf, Tmsb4x, H3f3b, Tcstv2c, Bnip3, Mif, Gm5805, Rps14, Eif3i, Pfdn6, Pcbp1, Mt2, Sars1, Dbi, Pgk1, Chlsn, Psat1, Ddt,
S100a10, Ube2d2a, Hmgb1, Lefty1, Hmgb1l, Ddit4, Gm11847, Cct2, Cycs, Mrfap1, Mrpl18, Pbdc1, Laptm4a, Gng5, Serp1, Eif5a, Aimp1, Dpy30, H1f2, Eno1b, P4hb, Nme1, Mreg, Rpl31-ps12, Nsun2,
Hspa9, Gm8225, Lbr, AF067061, Rpl34, Pkp2, Mthfd2, Fam162a, Pkm, H4c2, Ndufa7, Krtcap2, Dazap2, H1f10, H1f0, Avpi1, Atf5, Rpl18, Rpn1, Btf3, Eif3k, Fbxo15, Hint2, Cripto, Csrp2,
Tbrg1, Naa38, Cenph, Gm16374, Aldoa, Sycp3, Alyreffm10

Down-regulated or lower (293):
Smg7 Akr1a1 Gm8203 Calm2 Zfp281 Fau Rps28 Col18a1 Perp Hspd1 Psmd12 Tuba1c Ubald2 Hnrnph2 Ppm1b Rpl18a Actg1 Col4a2 Utp20 Shcbp1 Rest Eef1g Cd81 Srp9 Kpnb1
Zfp960 Atp5mc3 Ncbp2 Uqcrb Mki67 Cyfip1 Prelid1 Hsp90ab1 Akap12 Ccn2 Nono Tma7 Ei24 Anapc5 Cct3 Klf9 Rpl27a Lasp1 Dek Bend3 Atp5mk Sall1 Rbpms2 Mrps22 Ubc
Tet1 Ccnb2 Mtmr14 Mcm3ap C1qbp Tdh Tceal9 Gpx3 Pcbp2 Cct6a Rab5c Hmgn1 H2ax Eif2s2 Ap2m1 Gm10268 Hspb1 Pomp Rpl15 Trim71 Kpna2 Rps27rt Zfp982 Sash1 Hspa4
Nudcd2 Socs3 Gm10923 Rpl6 Rpl38 Fscn1 Grn Tex10 Mat2a Lamc1 Cks1b Nlk Mdh2 Ywhab LOC630855 Lsm7 Stmn1 Tfap2c Ube2c Hnrnpm Rbpj Fasn Nckap1 Sox2 Rps29
Tagln Sub1 Otud4 Cul4b Ca2 Phlda3 Ndufa2 Cherp Eif3l Rbbp7 GM19420 Ep300 Rps11 Top2a Mcm4 Hspe1 Ssr2 Gm5643 Rpl14 Prpf8 Rps16-ps2 Cdh1 Morf4l1 Ywhag Plin3
Tuba1b Pabpc1 Rps15a Fkbp3 Ndufs1 Rrm2 Prrc2b Tmem131 Hspa8 Hnrnpa1 Rpl35 Ctnnb1 Aifm1 Akirin2 Mcm5 Tuba1a Bex1 Smc4 Ddx17 Paics Ranbp1 Tbcel Rpl22 Ubr5 Hdac1
Rif1 Ddx5 Rpa3 Patz1 Rps27l Rbm3 Rpl27 Nedd4 Rbm17 Msh6 Hs6st1 Hsp90aa1 Rps20 Eif2s3x Cfl1 Nmt1 Ppp2r1a Zmat3 Pa2g4 Hnrnpa2b1 Jade1 Gm6402 Brd4 Rpl36a Erh
Zic3 Sparc Zc3h18 Dcaf13 Rps4x Rps6-ps2 Rpl23a Hat1 Ccng1 Gm16409 Sf3b1 Actr3 Rfwd3 Sall4 Rpl21 Tsc22d1 Api5 LOC100503721 Morf4l1-ps1 Rpl13a Nme2 Zfp979 Zfp42 Tubb5 LOC100044627
Chtf8 Mdh1 Gab1 Ldhb Uba2 Cic Polr2a AU018091 Cenpt Wdr82 Psrc1 Larp1 Ajuba Atp5pf Adh5 Rpl3 Abce1 Atp5mf Pum1 Arl1 RAB1 Bms1 Serf2 Rpl9 Espl1
Dhx16 Ctbp2 Gm13430 Ctnna1 Tubb2b Nup88 Coxfa4 Sinhcaf Rps6-ps4 Tmco1 Rbms1 S100a6 Uba52 Zfp600 Sdhaf4 Brix1 Rpl37rt Utp4 Dazap1 Gars1 GM20253 Sptan1 Srrm2 Atp6v0d1 Ehmt1
Dbf4 Arf1 Csnk1a1 Gm10335 Fat1 Vcp Nploc4 Pom121 Ubl3 Nucks1 Ect2 Trim28 Slc25a4 Polr2k Rpl39-ps1 Hars1 Trp53inp1 Eif1 Rpl35a Snrpg Marcksl1 Nap1l1 Rplp1 Ppia Ywhah
Celf1 Klf4 Psmc6 Gm19579 Sra1 Pdcl3 Klf10 Gm8615 Ndufa13 Thap11 Lamtor1 Rpl4 Rpl17 Snrpe Mcm2 Rbmxl1 Eif4enif1 Sgk1
